Organism: Homo sapiens
Source: Harmonizome dataset CMAP Signatures of Differentially Expressed Genes for Small Molecules
Set type: small molecule perturbation
Association: gene-small molecule associations by differential expression of gene following small molecule perturbation
Measurement: gene expression by microarray

Increased expression (98):
- SNCA (synuclein alpha)
- PDE4DIP (phosphodiesterase 4D interacting protein)
- PACRG (parkin coregulated)
- DCTN1 (dynactin subunit 1)
- MRPL41 (mitochondrial ribosomal protein L41)
- DLGAP1 (DLG associated protein 1)
- ZNRF4 (zinc and ring finger 4)
- PDE3B (phosphodiesterase 3B)
- ITPK1 (inositol-tetrakisphosphate 1-kinase)
- SDHD (succinate dehydrogenase complex subunit D)
- PTPN12 (protein tyrosine phosphatase non-receptor type 12)
- SLC25A21 (solute carrier family 25 member 21)
- PAOX (polyamine oxidase)
- RIMS1 (regulating synaptic membrane exocytosis 1)
- ECM1 (extracellular matrix protein 1)
- LRIG1 (leucine rich repeats and immunoglobulin like domains 1)
- ING4 (inhibitor of growth family member 4)
- PRKCA (protein kinase C alpha)
- MYRF (myelin regulatory factor)
- PDPN (podoplanin)
- MYOM1 (myomesin 1)
- HFE (homeostatic iron regulator)
- DPY19L1P1 (DPY19L1 pseudogene 1)
- ESR1 (estrogen receptor 1)
- MMP9 (matrix metallopeptidase 9)
- DYRK1B (dual specificity tyrosine phosphorylation regulated kinase 1B)
- TCL6 (T cell leukemia/lymphoma 6)
- CNKSR2 (connector enhancer of kinase suppressor of Ras 2)
- ZNF93 (zinc finger protein 93)
- PNMA8A (PNMA family member 8A)
- ZZEF1 (zinc finger ZZ-type and EF-hand domain containing 1)
- OAS1 (2'-5'-oligoadenylate synthetase 1)
- PTPRH (protein tyrosine phosphatase receptor type H)
- CHRNA4 (cholinergic receptor nicotinic alpha 4 subunit)
- PAK1 (p21 (RAC1) activated kinase 1)
- BCL2 (BCL2 apoptosis regulator)
- ACOXL (acyl-CoA oxidase like)
- LMOD1 (leiomodin 1)
- C1orf54 (chromosome 1 open reading frame 54)
- PGF (placental growth factor)
- SLC16A4 (solute carrier family 16 member 4)
- EFS (embryonal Fyn-associated substrate)
- ITGB3 (integrin subunit beta 3)
- THOC5 (THO complex subunit 5)
- RNASE2 (ribonuclease A family member 2)
- GRIK3 (glutamate ionotropic receptor kainate type subunit 3)
- BDKRB1 (bradykinin receptor B1)
- PPBP (pro-platelet basic protein)
- GAL3ST1 (galactose-3-O-sulfotransferase 1)
- DRD1 (dopamine receptor D1)
- MST1 (macrophage stimulating 1)
- SLC7A9 (solute carrier family 7 member 9)
- SRD5A2 (steroid 5 alpha-reductase 2)
- PSG3 (pregnancy specific beta-1-glycoprotein 3)
- TMPRSS4 (transmembrane serine protease 4)
- TSKS (testis specific serine kinase substrate)
- RIN3 (Ras and Rab interactor 3)
- ADRA2C (adrenoceptor alpha 2C)
- ST8SIA3 (ST8 alpha-N-acetyl-neuraminide alpha-2,8-sialyltransferase 3)
- NR4A2 (nuclear receptor subfamily 4 group A member 2)
- PPP1R16B (protein phosphatase 1 regulatory subunit 16B)
- IFFO1 (intermediate filament family orphan 1)
- MORN1 (MORN repeat containing 1)
- TCIM (transcriptional and immune response regulator)
- ALOX5 (arachidonate 5-lipoxygenase)
- LIPG (lipase G, endothelial type)
- BLK (BLK proto-oncogene, Src family tyrosine kinase)
- TK2 (thymidine kinase 2)
- HNF1B (HNF1 homeobox B)
- SNED1 (sushi, nidogen and EGF like domains 1)
- BAAT (bile acid-CoA:amino acid N-acyltransferase)
- DRP2 (dystrophin related protein 2)
- NRG1 (neuregulin 1)
- SH3BP2 (SH3 domain binding protein 2)
- BTN3A1 (butyrophilin subfamily 3 member A1)
- DPT (dermatopontin)
- GNRH1 (gonadotropin releasing hormone 1)
- FAM234B (family with sequence similarity 234 member B)
- RERE (arginine-glutamic acid dipeptide repeats)
- MIA2 (MIA SH3 domain ER export factor 2)
- GABRR2 (gamma-aminobutyric acid type A receptor subunit rho2)
- GRIK5 (glutamate ionotropic receptor kainate type subunit 5)
- CCL22 (C-C motif chemokine ligand 22)
- HBB (hemoglobin subunit beta)
- GNA15 (G protein subunit alpha 15)
- B3GAT1 (beta-1,3-glucuronyltransferase 1)
- FLJ11292
- TEX11 (testis expressed 11)
- EGR4 (early growth response 4)
- PADI4 (peptidyl arginine deiminase 4)
- KCNJ5 (potassium inwardly rectifying channel subfamily J member 5)
- ERAP1 (endoplasmic reticulum aminopeptidase 1)
- RPS3A (ribosomal protein S3A)
- HTR1D (5-hydroxytryptamine receptor 1D)
- ASCL1 (achaete-scute family bHLH transcription factor 1)
- TBL1Y (transducin beta like 1 Y-linked)
- KLF1 (KLF transcription factor 1)
- BMP7 (bone morphogenetic protein 7)

Decreased expression (100):
FZD3 ADCY6 CNTNAP3B TMEM242 HOXA7 B3GNT2 SCEL IFI6 LIG4 GUF1 TLR2 RUNX1-IT1 NEUROD1 ZNF675 PDK4 ZNF442 CDON ZNF446 ZNF350 LRRC37A4P CCNJ GMPR FOXRED2 IBA57 ZNF10
HOOK1 FBRS APOC4 FRMD8 FMO4 OAS3 FGL1 SULT1B1 SPRYD7 RECQL4 USP8 GREB1L POMT2 NPR3 CD3D ARMCX4 MTMR12 VGF CDKL3 PRAMEF10 MFHAS1 TESK2 EFNA4 APOL6 ANXA2P1
FBXW7 C1RL PWAR5 CLDN15 RPGRIP1L CYP7B1 MED15 NUP62CL ACADSB ABCB8 LIFR ASIC1 ABHD17B CWF19L1 MANBA DTX2 EFNA3 PLEKHO1 ERMP1 MED9 EPHX2 RABL6 MPP3 CDK5RAP2 H2AC14
PRF1 C9orf40 ANKFY1 DNM3 SCN8A PRB3 GABPA YOD1 PKD2L2 PCDHGB5 OPA3 HSPA1L ME3 ANP32A-IT1 MMP13 HOXA1 ZNF480 POLR1F ZNF324 FRS2 PRKAA2 TIMM50 EPHA7 TBL1XR1 PDE8B

Set: fluoxetine-6757
